Gene list: CPC014 PC3 24H-ei-293-10.0
Species: Homo sapiens
Database: Enrichr library LINCS L1000 Chem Pert
Set type: genes differentially expressed after treatment with a drug or compound
Resource: https://clue.io/

Up-regulated or higher (189):
ADAMTS8, ADRA2A, ADRA2B, AGER, APOA1, APOBEC3A, APOBEC3B, ARHGAP19, ARID4B, ATOSB, ATP6V0A1, BBIP1, BCL7C, C11orf71, CA3, CALU, CCDC59, CCNC, CCND2, CD40, CEP72, CHML, COCH, COLQ, COX7C,
CPA1, CPA2, CYP1A2, CYP2W1, CYP51A1, DCAF11, DEPTOR, DKFZP434A062, DMWD, DPYSL4, DTX2, EHD2, EPS15, ERG, EZR, FAIM, FAM234B, GPRASP3, GRK6, GSAP, HBB, HNRNPA3, HSPA1L, HSPG2, HTR5A,
HUNK, HUS1, ICE1, IDH3B, IFI44L, IFNGR1, IFNW1, IFT81, IGF1R, IL17RC, IL22RA1, ITGA2B, ITGBL1, ITIH4, ITPK1, ITPR1, JMJD7, JUN, KCNA3, KCNJ1, KCNJ12, KCNMA1, KDM4A, KRT5, KRT6B,
L1CAM, LAMP2, LDLRAP1, LGR4, LHFPL6, LOC100507619, LOC100508797, LOX, LOXL2, LTBR, LY75, MAB21L1, MAP2K2, MARS1, MEIS3P1, MICOS10P1, MT1G, MTMR7, NABP1, NASP, NBR1, NCR3, NEU2, NOS2, NOX4,
NOX5, NPAS2, NPEPL1, NPR2, NPR3, NPTN, NPY, NR2E3, NR4A2, NR4A3, NRP1, NRSN2, NRTN, NRXN2, NUDT18, OCEL1, ODF2, OGT, OR1D2, P2RY2, PAH, PATJ, PAX8, PDE4DIP, PDPK1,
PIGF, PIP4K2A, PKLR, PLCE1, PNLIPRP2, PPCDC, PPFIBP2, PPIA, PPP6R1, PRAMEF11, PRCP, PRDM5, PRDM9, PRKCI, PRPSAP2, PRR14, PRR16, PSORS1C2, PTMA, QKI, RBM42, REEP4, RENBP, RERE, RETSAT,
RHAG, RPA1, RREB1, RTN3, SHTN1, SLCO5A1, SRCAP, STK17A, SULT1E1, SYNRG, TAF1D, TAF6, TALDO1, TANC2, TAPBPL, TBXA2R, TCF12, TCF21, TCP10L3, TERF1, TFCP2, TGM1, TGM2, TLK1, TM4SF1,
TM9SF1, TP53AIP1, TRAM2, UBAP2L, ULK2, WFDC8, WNT7A, WSB1, WSB2, XBP1, YRDC, ZBTB24, ZFAND5, ZKSCAN4

Down-regulated or lower (227):
FBXO11, C2, CDC25B, ATG9A, CALML5, SCP2, SYPL1, CLCN7, CES3, HHEX, DAXX, E2F4, GPR65, CCL18, CIAO3, DNASE1L1, EXOSC8, AQP1, DNAJA3, CENPM, PRR7, FERMT2, CHIC2, COX15, CEP83,
HAGH, ARFIP2, ARIH2, CHI3L1, LOC440792, PARP1, ACTB, HPRT1, HEG1, COBLL1, ARL3, LYRM1, RHOV, ELF5, CPSF1, KLHL21, CHD3, BTC, HLF, CDC42BPA, AP3S2, APBB2, OARD1, SZRD1, CHD9,
CPNE6, IQGAP1, GGTLC2, ACRV1, C10orf95, AFM, ARPP19, FBXL6, FGFR2, BGN, ABCG4, CD86, BABAM2, BBS4, CASP3, FBXO38, CTSD, CALM1, CCL5, ZNF91, IL4R, CEACAM5, COMT, RAC2, AMACR,
STAT5B, NIPSNAP1, ALAD, FBXO46, CEACAM6, ESS2, ASAP3, SYNGR3, DSG2, AURKA, ABCA5, ALPK3, HOXA11, GPX2, CCL19, C2CD2, HLA-B, PHGDH, TBP, HLTF, IFNA2, TMCO1, CD84, ATPAF2, PVRIG,
AGBL2, CD209, HIKESHI, AKT3, JMJD6, GFI1B, BSPRY, CACNB1, BNC2, ILK, ASIC3, CROCC, ADM, CNOT4, COL5A3, DICER1, EED, TIMP2, GYPA, ACACB, BNIP3L, BICD2, HCN2, PSMC6, BMP7,
DNAI2, MAP3K4, ASB1, BCAT1, APOC1, SATB1, DNAH17, ATRX, ADCY10, TFDP1, IGL, CADM4, CFLAR, DCC, AMZ2, EHMT1, ASXL2, LINC00574, DUSP3, EML3, AKR1C1, GRIN2C, GIP, DEPDC5, ARID4A,
TSPAN6, CA7, MRPS2, HFE, DYNC2LI1, EIF4EBP2, ETFA, GNPDA1, RAB3GAP1, COQ8B, GBP2, DOC2B, APOBR, EBAG9, PSMD2, HDGFL3, ABCA2, TRIB1, COL8A1, QTMAN, CTNND1, AP1M2, BAD, TCERG1, DNAJC4,
ABCA6, MYL9, ASPH, CLXN, ETS2, HROB, CYTL1, EEF1D, SH3BP5, EIF2B3, SMIM8, ADH7, ARHGAP25, CCT8, SLC25A14, ATXN7L1, CCDC106, GRIN1, DNAJB4, DKK3, YJU2, ZNF586, AHNAK, RBM6, ATF6,
IKBKE, DPYD, CCHCR1, ABHD2, METRN, CARD10, NSG1, CAT, EDA, CENPC, HNRNPH2, DHRS2, CDON, ARPC2, BHLHE40, ACAT1, CCN2, CREB3L1, HEBP1, DEGS1, CRISP3, CCDC9, ZNF862, FGF20, AMT,
ESRRA, C1GALT1
